Organism: Homo sapiens
Source: Harmonizome dataset Tahoe Therapeutics Tahoe 100M Perturbation Atlas
Set type: drug perturbation
Association: gene-drug perturbation associations by differential expression of gene following drug perturbation
Measurement: gene expression by RNA-seq

Increased expression (100):
RNF213, TXNRD1, ENO1, STAT1, LDHA, GAPDH, GRAMD1B, HSP90AA1, IGFBP3, CXCL8, B2M, RPS3, IFI6, NR3C1, EIF2AK2, ERRFI1, MYOF, RPS8, CCSER1, PDE4D, RPS4X, RPL37A, GCLC, RPS12, PARP14,
SCD, HSP90AB1, DST, TBC1D22A, KRT18, PTPRD, IGFBP5, SLC9D1, PRDX1, ACSL3, PM20D1, STAT3, PLOD2, RAD51B, SP100, AKAP9, MX1, HSPA8, ELL2, PRELID2, ALCAM, HLA-B, GOLGB1, MKI67, WWOX,
RPS2, MKNK2, CANX, YWHAG, RPS29, ADAR, EXT1, CUL4A, NQO1, ANGPTL4, TPI1, DNASE1, RPS17, PMP22, NACA, CRIM1, RACK1, CPE, TMED2, BOD1L1, TMTC2, BPTF, IFI44L, NAP1L1, ZC3H12B,
ARHGAP5, ARGLU1, SPTBN1, SFTPA2, ANKRD12, COXFA4L3, YBX3, HMOX1, DSPP, SMYD3, ITPR2, AHR, LIMCH1, LANCL2, YWHAB, NR4A3, VPS13C, KCNK1, GBE1, RPS6, IFI44, S100P, SRP14, FUS, EIF3A

Decreased expression (100):
- ERO1A (endoplasmic reticulum oxidoreductase 1 alpha)
- PTPRM (protein tyrosine phosphatase receptor type M)
- THSD4 (thrombospondin type 1 domain containing 4)
- TMSB10 (thymosin beta 10)
- PHLDA1 (pleckstrin homology like domain family A member 1)
- LAMC2 (laminin subunit gamma 2)
- ASPH (aspartate beta-hydroxylase)
- GSK3B (glycogen synthase kinase 3 beta)
- RBPJ (recombination signal binding protein for immunoglobulin kappa J region)
- EGR1 (early growth response 1)
- RICTOR (RPTOR independent companion of MTOR complex 2)
- CD55 (CD55 molecule (Cromer blood group))
- SHANK2 (SH3 and multiple ankyrin repeat domains 2)
- H1-0 (H1.0 linker histone)
- WASF2 (WASP family member 2)
- TMEM165 (transmembrane protein 165)
- PTPN12 (protein tyrosine phosphatase non-receptor type 12)
- LMO7 (LIM domain 7)
- FAM13A (family with sequence similarity 13 member A)
- SPAG9 (sperm associated antigen 9)
- SCEL (sciellin)
- FTH1 (ferritin heavy chain 1)
- PDLIM5 (PDZ and LIM domain 5)
- LOC112694756 (uncharaterized LOC112694756)
- UVRAG (UV radiation resistance associated)
- NAMPT (nicotinamide phosphoribosyltransferase)
- PTPRJ (protein tyrosine phosphatase receptor type J)
- ACTG1 (actin gamma 1)
- ANXA2 (annexin A2)
- KCMF1 (potassium channel modulatory factor 1)
- P4HB (prolyl 4-hydroxylase subunit beta)
- ITGB1 (integrin subunit beta 1)
- PDE8A (phosphodiesterase 8A)
- KMT2E (lysine methyltransferase 2E (inactive))
- RAB7A (RAB7A, member RAS oncogene family)
- ANKRD37 (ankyrin repeat domain 37)
- NABP1 (nucleic acid binding protein 1)
- PTMA (prothymosin alpha)
- LAMA4 (laminin subunit alpha 4)
- FHIP1A (FHF complex subunit HOOK interacting protein 1A)
- PKM (pyruvate kinase M1/2)
- NDRG1 (N-myc downstream regulated 1)
- INTS6 (integrator complex subunit 6)
- DDX17 (DEAD-box helicase 17)
- HILPDA (hypoxia inducible lipid droplet associated)
- MCL1 (MCL1 apoptosis regulator, BCL2 family member)
- SRGAP1 (SLIT-ROBO Rho GTPase activating protein 1)
- PHLDB2 (pleckstrin homology like domain family B member 2)
- SOD2 (superoxide dismutase 2)
- RAP1B (RAP1B, member of RAS oncogene family)
- ATP2B1 (ATPase plasma membrane Ca2+ transporting 1)
- HMGA1 (high mobility group AT-hook 1)
- MCTP1 (multiple C2 and transmembrane domain containing 1)
- UBA6 (ubiquitin like modifier activating enzyme 6)
- ATG7 (autophagy related 7)
- RCOR1 (REST corepressor 1)
- TPD52 (tumor protein D52)
- SMURF1 (SMAD specific E3 ubiquitin protein ligase 1)
- ARIH1 (ariadne RBR E3 ubiquitin protein ligase 1)
- UBE2D3 (ubiquitin conjugating enzyme E2 D3)
- RNMT (RNA guanine-7 methyltransferase)
- HERC4 (HECT and RLD domain containing E3 ubiquitin protein ligase 4)
- STC1 (stanniocalcin 1)
- BRWD1 (bromodomain and WD repeat domain containing 1)
- NPTN (neuroplastin)
- DYRK1A (dual specificity tyrosine phosphorylation regulated kinase 1A)
- POTEF (POTE ankyrin domain family member F)
- TSC22D2 (TSC22 domain family member 2)
- RUNX1 (RUNX family transcription factor 1)
- LAMB3 (laminin subunit beta 3)
- AKAP13 (A-kinase anchoring protein 13)
- RNF145 (ring finger protein 145)
- BAIAP2L1 (BAR/IMD domain containing adaptor protein 2 like 1)
- ARID2 (AT-rich interaction domain 2)
- HELZ (helicase with zinc finger)
- CCNL1 (cyclin L1)
- BAZ2A (bromodomain adjacent to zinc finger domain 2A)
- MARK3 (microtubule affinity regulating kinase 3)
- OGA (O-GlcNAcase)
- KDM6A (lysine demethylase 6A)
- MAML3 (mastermind like transcriptional coactivator 3)
- USP3 (ubiquitin specific peptidase 3)
- FBXO11 (F-box protein 11)
- SETD5 (SET domain containing 5)
- EFNA5 (ephrin A5)
- SLMAP (sarcolemma associated protein)
- FNDC3B (fibronectin type III domain containing 3B)
- ZMYM2 (zinc finger MYM-type containing 2)
- ADAM17 (ADAM metallopeptidase domain 17)
- ATP13A3 (ATPase 13A3)
- ASH1L (ASH1 like histone lysine methyltransferase)
- MED13L (mediator complex subunit 13L)
- AHNAK (AHNAK nucleoprotein)
- KDM2A (lysine demethylase 2A)
- RPS6KA3 (ribosomal protein S6 kinase A3)
- SBF2 (SET binding factor 2)
- PRKCA (protein kinase C alpha)
- SRP54 (signal recognition particle 54)
- GPRC5A (G protein-coupled receptor class C group 5 member A)
- HSPA5 (heat shock protein family A (Hsp70) member 5)

Gene set: Capmatinib_NCI-H1573
Capmatinib perturbation in NCI-H1573 cell line (Tahoe Therapeutics)
